Organism: Homo sapiens
Source: Harmonizome dataset GEO Signatures of Differentially Expressed Genes for Viral Infections
Set type: virus perturbation
Association: gene-virus associations by differential expression of gene following viral infection
Measurement: gene expression by microarray

Increased expression (300):
CH25H, MSX2P1, PXK, SNHG11, FSAF1, ABCC2, PTPN21, TCP10L, VDR, SH3PXD2A, HSPB9, LEAP2, CDADC1, TNFSF10, SLU7, UQCR10, FGF22, CARD16, IFIT2, UBE2Z, ALKBH2, TAF3, NFKBIE, BATF2, RTP4,
MARCHF3, TLL2, RPRML, LASP1NB, OR7A5, DOK1, USP18, MAP3K8, GTF3C4, TAP1, SRM, MXD1, C16orf95, NXT1, RAB40B, NABP2, HSH2D, CXCL10, CX3CL1, E2F1, KRT12, FOS, VEGFD, LEF1, FBXW10B,
NDUFC2, RASL11B, CXCL2, MARCHF8, TIPARP, C21orf91, NANOS1, NXPH3, IRS2, XAF1, EDN1, MYO1G, NRN1L, TMEM169, TCIM, RGS16, ZFAND2A, TRMT10C, LSM3, GBP4, TASP1, INSL6, UBE2D3, BPGM, BCL2L11,
PURA, BBC3, RPP38, RSAD2, RPL37, TCP10L3, ADRB2, DYNLL2, CD274, CD69, SOWAHC, PPP1R8, POP7, MDP1, PPM1K, GTF2E1, BTC, CBY1, SHISA2, PNPT1, MREG, CEBPB, FERMT3, NOL8, PML,
METTL22, MTRFR, LPAR3, BAIAP2, SH3GLB1, SLC15A3, PRR15, LRRC8E, ZNF568, GJD4, POFUT3, PLEKHA4, HES1, DR1, CATSPERG, USP42, PTGER4, NCOA7, SERTAD2, ADHFE1, NOCT, CCN3, TEX12, HERC5, MAD2L1BP,
ZNF658, LILRB1, CARINH, RBIS, MNX1, MAB21L1, ZC3HAV1, NEK6, AZIN1, INPP5E, DUSP6, DEPTOR, GSC, LINC00619, ZNF625, NUPR1, RABEPK, ENTREP1, RIPOR2, CCR7, CAMLG, ZNF92, LOC399491, MMP11, OBI1,
RBM18, QRFPR, NMI, SOX7, MIR31HG, MYC, PAPOLB, GARIN3, RAB5A, MPV17L2, FIP1L1, SSH2, FHL3, SEPTIN1, DDX60L, NFKBIA, SSTR2, COLEC11, SAV1, PPP1R3C, SIX1, OAS2, CRY2, POM121, SELE,
SNX7, PLGLB1, HNF4A, BCL2L14, APOL6, FLJ40288, RSL1D1, ITGAE, CXCR4, ARRDC3, MYH4, CYP26B1, PTPN2, LRFN1, ENKUR, MIX23, MASTL, PLAAT4, ST6GAL2, ZNF473, TBR1, CDC34, HYAL4, BOLA3, ACTR3B,
TCAM1P, KLHL20, BATF3, LRRC37B, FEZF2, LZTS1, MX2, RASGEF1B, CCL5, LMO2, ABL2, CSAG2, BCL11A, ID2, GNAT1, LOC440570, TUBD1, ADM, KRABD5, LILRB5, PHLDA2, OAS1, RPS2, VTI1B, CBR3,
TRA2B, PRELID3A, GNL3, JAKMIP2, RAB31, LRIT2, DUSP4, HAUS3, LOC401127, KLF4, ZNF436, NRG2, ZNF251, DDR2, STRN3, NAA16, APOBEC3G, ITIH4, RNF135, FAM120AOS, INHBA, PCBP1-AS1, TNF, YAF2, ZNF202,
NOPCHAP1, PROX1, IFI44, IFIT1, LEP, PPP1R1C, GTPBP1, GNA13, RPUSD2, GRIA3, TRIM11, ZNF557, ISG20, ZNF394, AMZ2P1, ZC3H12A, UBE2B, FAM30A, LUC7L, LINC00310, IL21, DLX1, MEX3D, PHYHD1, AVIL,
KANSL1-AS1, RPL12, FGFR1OP2, ATF1, SLC25A14, EIF5, CDRT15, MAFF, KIAA1191, PTX3, LSM2, SLA2, THEMIS2, TNFRSF10C, C1orf54, GAS5, DCAF4, USP37, IFNB1, GABPB1-AS1, LOC400794, GTF3C6, FDX1, DOK4, ZCCHC2

Decreased expression (300):
PPIL2 CALCOCO2 MAGED1 KIDINS220 DNMT1 ACTR1A SLC16A7 ARHGEF12 CAMK1G HS6ST2 SYTL4 TMEM101 CYC1 ATPSCKMT LELP1 RUNX1 SCIN CAD TMT1B PTGR2 SEPTIN6 CRACDL HPS3 C5orf47 RAD51B
ADCY9 RHOBTB2 ITGAV ROCK1 QPCT UGGT2 ZNF630 CASK CCBE1 LAMP2 PSRC1 CDH1 APOLD1 KIFAP3 DYNC1I2 PLD3 TRNP1 IRS1 C1GALT1 ACAP2 SND1 MELTF FEZ2 TMEM41B LOC100631377
SLC66A3 XYLT1 NUP98 IL18 PCDHB15 ACSL5 ZNF875 ARMC9 TIGD2 SARS1 TBC1D24 PCDHGB6 SLC38A10 NUP107 CFTR CNPY4 EMC1 LRPAP1 MED14 PAICS ZNF671 SLC44A5 PDS5A POTEE ESRP2
IFT70B AASDH C3orf18 FLJ12825 GRN TJP1 TSPAN8 HCAR1 PIGK PDCD6IP ANO4 PDXK JPH3 DIAPH2 LRPPRC SLCO1B3 UTP20 FAM13A-AS1 RNF215 PRIM2 FLJ31715 SRPX PDK3 GFM1 NUCB2
PEX6 GUSBP11 DHCR7 SLC38A9 PRC1 MTMR8 DGKA MBNL3 ALDH2 FGGY ARHGAP27P1 DOCK4 HNRNPR MED15 KCNJ8 TM4SF4 MATN2 KLC1 FANCL JPT2 TM9SF2 NOTCH2 RFC4 S1PR4 BACH2
MARCHF6 BBS9 LDAH KIF4A ZHX3 PKD2 EIF2B1 OTUD5 LYSMD4 ACSL1 RALGAPA2 TMEM33 NCLN SLC7A11 TACSTD2 GDA METTL3 ERC1 ETFDH TFG DLG1 SEZ6L2 GSE1 CDS1 OSMR
GTF2I PHF6 NPEPPS AGMO RAPH1 ESPL1 GLG1 SYT11 PEBP1 CDK5RAP2 SGSM2 KNTC1 MTX2 SPAG5 DISP2 ABCA2 KAT8 MSH2 PFKM TIMELESS GNAI1 PROS1 OIP5-AS1 OCRL FOLH1B
FGFR2 MIR924HG STEAP2 PPP1R12B KCNJ6 PKHD1 CCNB1 SCRN3 RANBP17 PREPL CD81 PARD3 NIBAN1 SLC12A4 PCYOX1L OBSL1 SLC1A1 SLC16A5 TNFRSF19 TMTC1 NDUFA9 TMEM161B ATRN TMEM108 PPP5C
ATP6V0E2-AS1 ANK3 WDR1 HEATR1 GPM6A IFITM10 NDUFS4 DHX29 TLN1 LOC100130691 TTC7A FAM135A NUP85 ANKRD13A CSE1L TNS3 ADD1 GOLGB1 ALG10 SNTA1 QSOX2 AP3M1 MAMLD1 LINC00261 MAST2
ARFGEF3 CCNH OSBPL3 P4HTM ANXA5 HEMGN FIGNL1 CEP126 GRIN2A ENTPD6 SLC38A4 DOCK8 IL27RA FLNB ZNF248 RTN4IP1 BPIFB6 IQCH-AS1 MBNL2 L3MBTL4 FLNC NRBP2 DENND1C MINDY2 FOLH1
MID1 SYT16 SECISBP2 HACL1 CIMIP4 LSS CAMK1D KRIT1 DDX47 DOLPP1 MFGE8 AGA HACD3 EGLN2 N4BP2L2 KIF1B RBL2 BBS10 AR PUS10 SEL1L KLRG1 PBX1 SLC38A1 WDHD1
RFC3 LRRC31 SMIM10L2A AMOT CCDC146 SCRG1 LINC00189 IGF1R DCUN1D4 HGS ARHGAP19 SCNN1G XPNPEP3 DPY19L1 EXOC1 RNF182 MYOF ATP6AP2 STAT3 BPIFA4P TMEM67 AIG1 MYO18A MCAM ARHGAP18

Gene list: A-Vietnam-1203_CIP048_RG4-2004(H5N1)NS1trunc_12Hour_None_GSE43204
Study: GSE43204
Link: http://www.ncbi.nlm.nih.gov/geo/query/acc.cgi?acc=GSE43204
